ZBTB7A KO MOUSE GSE41839 CREEDSID GENE 2380
Mus musculus, Enrichr library TF Perturbations Followed by Expression

Study: GSE41839
Set type: genes differentially expressed after knockdown, knockout, mutation or overexpression of the named gene
Resource: http://www.ncbi.nlm.nih.gov/geo/

Up-regulated or higher (204):
Adamdec1, Prg3, Akap12, Alox15, Arg1, Arg2, Arhgef37, Asb17, Asprv1, Atf3, Bcl11b, Bex2, Btg1, Ccl3, Ccl5, Ccr2, Ccr7, Cd14, Cd2, Cd300ld, Cd3g, Cd48, Cd69, Cd74, Cdh1,
Clca1, Clec10a, Clec4d, Cmpk2, Cnn3, Col18a1, Cox6a2, Cpa3, Cxcl10, Cxcl2, Cyp4b1, Cysltr1, Daxx, Ddit4, Ddx3y, Ddx60, Dntt, Dusp1, Egr2, Enpep, Ephx2, Epx, Ermap, F13a1, Fam169a,
Fam25a, Fcrla, Fgl2, Fn1, Fndc4, Fos, Fosb, Foxh1, Gadd45a, Gadd45g, Garem1, Gbp3, Gbp6, Gjb2, Glo1, Gna14, Gpr155, Gpr174, Gpr18, Gpr35, Gpr65, Gria3, GVINP1, Gzma, H19,
Hcar2, Hes1, Homer1, Hpse, Hsd11b2, Hsh2d, Hspa1a, Hspa1b, Icos, Ier3, Ifi209, Ifi27, Ifi44, Ifit1, Ifit3, Ifng, Il17rb, Il1b, Il31ra, Il7r, Irf7, Irf8, Irgm1, Isg15, Itgax,
Itgb7, Jchain, Jun, Junb, Kdm5d, Klf2, Klf4, Klrd1, Kmo, Lpxn, Lratd2, Ly6d, Mcub, Mdk, Met, Mir22hg, Mns1, Pfn2, MT2A, Mx1, Mx2, Nfkbiz, Niban3, Nt5dc2, Nxpe4,
Oas2, Oasl2, Osm, P2ry10, P4ha2, Padi2, Padi3, Pafah1b3, Parp14, Parp9, Pawr, Pdgfrb, Pfkfb4, Pim1, Plac8, Plscr2, Plvap, Pmaip1, Pou2af1, Prdx6, Prg2, Cap1, Ptgds, Ptgs2, Ptpro,
Rag1, Rbm45, Rgs1, Rgs10, Rgs9bp, Ripply3, Rnase6, Rnf128, Zfp36, Rpgr, Rtp4, S1pr5, Samhd1, Scart1, Scin, Septin4, Serpinb2, Sft2d3, SIGLEC5, Slc12a5, Slc30a10, Slc35d3, Slc38a5, Slc39a4, Snhg3,
Socs3, Spib, Srsf12, St8sia6, Stat1, Stx11, Stx3, Sycp2, Tbx21, Tent5a, Tgfbi, Thy1, Tifa, Tifab, Tlcd5, Tmem87a, Tnfrsf25, Tpm4, Trat1, Trps1, Tspan6, Tspo2, Tubb2b, Ublcp1, Usp11,
Usp18, Uty, Vwce, Zscan29

Down-regulated or lower (246):
Clnk, Blvra, Axl, Dram1, Phldb2, Gstt1, Cyb561, Afap1l1, Hp, Hmga2, Olfml2b, Snx7, Lgals3, Glis3, Slc36a4, Slc40a1, Ttc8, Ccnb1ip1, Mlf1, Fpr2, Ankrd63, Dcaf12l1, Mageh1, Prom1, Ppp1r26,
Cdkn3, C1qa, Pkp4, Orm1, Ddx4, Anxa3, Smyd2, Tgm2, Ncf4, Armcx1, Marveld2, Crtap, Ndnf, Osbpl1a, Ccno, Gstk1, Lcn2, Ctsb, Alas2, Slc6a15, Mrc1, Tmem176b, Wwp1, Slco4c1, Tjp2,
Naglu, Bank1, Meis1, Stab2, Plscr4, Pparg, Padi4, Msra, Neurl1b, Hk3, Cdkn1c, Arhgef5, Pdp1, Col16a1, Inka1, Lrg1, Ccn3, Vcam1, P3h3, Camp, Cadps2, Megf8, Apoe, Dusp4, Chp2,
Tbxas1, Fbp1, Rnase4, Gda, Cd34, Nedd4, Col4a2, Adgrl4, Mcemp1, Sult1a1, Ptgs1, Slc12a2, Cmbl, Timd4, Nbea, Ccp110, Nudt12, Cd5l, Tmem141, Cdcp1, Prxl2b, Exph5, H1f4, Poglut3, Treml4,
Ltbp3, Ptpn3, Ly75, Slc11a1, Pmp22, Plbd1, Cdc25b, Igsf6, Hpgd, Vegfc, Scaper, Mpzl1, Csgalnact1, Prnp, Smug1, Abca13, Pglyrp2, Maf, Tmem26, Cadm1, Sdsl, Pde2a, Itgb5, Exoc3l, Gucy1a1,
Ppip5k1, Cd177, Vwf, Spsb4, Fcgrt, Gca, Fcer1g, Igf1, Mertk, Nr2f6, Arrb2, Pdgfc, Card10, Tspan4, Hmox1, Arhgef39, Nucb2, Slc48a1, Ptgir, Cldn12, Ephx1, Triqk, Tmem98, Entpd4, Hcfc1r1,
Ociad2, Npl, Lpl, Dpy19l3, Akip1, Mmp8, Abcc3, Dmxl2, Ro60, S100a11, Gch1, Cfp, Afp, Itpripl2, Mindy4, Mctp1, Slc15a2, Mmp9, Mamdc2, Pld3, Slco2b1, Spic, Lonrf3, Fkbp9, Slc67a2,
C3, Snx24, Ckb, Adgrg3, Col14a1, Rasl11b, Kcnj10, Itgam, Hlf, Selenbp1, Vdr, Il5, Kctd17, Alox5, Cbr3, Gsdme, Trim47, Camsap3, Apobr, Tuba8, Jdp2, Tex15, Immp2l, Cd163, C1qc,
Rbp1, Stard8, Tmbim1, Adss1, Ecscr, Pram1, C1qb, Cd68, Abhd8, Rhou, Tjp1, Selp, Ift140, B3galnt1, Ccdc112, Olr1, Rassf6, Nhsl2, Pglyrp1, Slc7a8, Fam171b, Zmpste24, Shroom4, Pdzk1, Rab38,
Mn1, Dipk1b, Ltf, Trpc6, Macrod1, Septin5, Selenop, Irf6, Gpr84, Naprt, Itih5, Rbpms2, Lgmn, Il18, Slc18b1, Spns2, Ltb4r1, Vstm4, Gpsm2, Tle6, Ccnd1
